Set: CPC013 A375 6H-BRD-K74623475-10.0
Species: Homo sapiens
Database: Enrichr library LINCS L1000 Chem Pert
Set type: genes differentially expressed after treatment with a drug or compound
Resource: https://clue.io/

Up-regulated or higher (73):
CAP2, ADH5, AAMDC, TRIM13, CTSL, CDK10, CYP2W1, ABAT, ZNF783, GFPT1, DNAH9, ADCY2, JUN, NUCB2, NBR1, CBLL1, GUCY1B1, ASRGL1, DCTN5, GABRP, H2AC11, NCR3, ARID1A, STK10, CD164,
C6orf62, DYNC2LI1, MAP2K2, NR2F6, PKP3, OXA1L, CROCC, CDKL3, GAP43, EDA, STXBP2, BEX4, CDHR1, ERLIN1, BTF3P11, ANP32A, ADGRE5, AGRN, ZNHIT2, HUS1, MT1G, CCL25, IGFBP1, ERG28, FBXL12,
CA14, C5, SLC27A3, CAPN9, TRIM38, AGPAT5, CRKL, RARB, ATP2A3, CPA4, PTK2B, NR0B1, COPS8, DCAF11, GRID2, MTMR7, MEIS3P1, ARID3B, GRM4, HFE, DCAF10, KCNJ12, CRTC1

Down-regulated or lower (35):
- AP1M2 (adaptor related protein complex 1 subunit mu 2)
- CDK7 (cyclin dependent kinase 7)
- NALF2 (NALCN channel auxiliary factor 2)
- CA4 (carbonic anhydrase 4)
- CCL5 (C-C motif chemokine ligand 5)
- ANXA11 (annexin A11)
- HLA-DMA (major histocompatibility complex, class II, DM alpha)
- ZNF821 (zinc finger protein 821)
- PTPRK (protein tyrosine phosphatase receptor type K)
- SEC22B (SEC22 homolog B, vesicle trafficking protein)
- BBS4 (Bardet-Biedl syndrome 4)
- AKT1 (AKT serine/threonine kinase 1)
- POP4 (POP4 ribonuclease P/MRP subunit)
- CACNA1I (calcium voltage-gated channel subunit alpha1 I)
- BAZ1B (bromodomain adjacent to zinc finger domain 1B)
- GP2 (glycoprotein 2)
- SH3BP5 (SH3 domain binding protein 5)
- BNC2 (basonuclin zinc finger protein 2)
- MTCL1 (microtubule crosslinking factor 1)
- APBB2 (amyloid beta precursor protein binding family B member 2)
- CAPN10 (calpain 10)
- H2BC8 (H2B clustered histone 8)
- RUVBL1 (RuvB like AAA ATPase 1)
- RAB11FIP2 (RAB11 family interacting protein 2)
- CHD3 (chromodomain helicase DNA binding protein 3)
- AKAP13 (A-kinase anchoring protein 13)
- EML3 (EMAP like 3)
- ZNF83 (zinc finger protein 83)
- GAPDH (glyceraldehyde-3-phosphate dehydrogenase)
- PPWD1 (peptidylprolyl isomerase domain and WD repeat containing 1)
- ANKRD36BP2 (ankyrin repeat domain 36B pseudogene 2)
- SUPV3L1 (Suv3 like RNA helicase)
- CTBP2 (C-terminal binding protein 2)
- CCL19 (C-C motif chemokine ligand 19)
- EHMT1 (euchromatic histone lysine methyltransferase 1)
